Silenced gene: EIF4A2
Species: Homo sapiens
Database: CM4AI KOLF21J CRISPRi Gene Perturbation Atlas, Harmonizome

Up-regulated genes (246):
SHCBP1L, ZNF705A, PDCD1LG2, ST18, GALP, DNAJC21, SPMIP10, LCN10, NANOS3, OR10A3, TBPL2, RSAD2, SREK1, PDYN, IL13RA1, KMT5B, VAMP8, PCSK1, ZNF275, UPK3A, TTLL13, RBBP9, TBX20, DNAH8, CYP4F22,
SMIM17, GPT, ADAM20, DNAAF9, ANGPTL8, OR2AT4, FAM3D, PSPN, SPRR2A, NOL6, CTAGE9, TAS1R2, CNTFR, ARHGAP20, DDAH1, NAT2, SLC22A13, C16orf54, UBQLNL, KLK7, USP7, ATP6V1E2, FSD2, MYO7A, TPTE,
LY6L, MAP3K19, ATP6V0D1, AGBL4, GNGT2, UBE2U, TMEM132D, TECTA, CNTF, AMPD1, SIX2, PRELP, NKAP, CHIT1, KLK15, PLIN1, ZNF76, SOX21, CHRNA9, PLCZ1, MRGPRX3, PHETA1, KHDC3L, SMKR1, FAM107A,
FAM184A, KLHL17, MYPN, MGAT4D, HMX2, CX3CL1, OR3A2, SLC52A1, GLUD2, BARX2, BAG4, ENDOD1, FMR1NB, CCNG1, CLEC1A, SPDYE6, FGF6, NAT16, NXPH4, RPRM, HGF, KCND1, TCAP, DYDC1, ASIC3,
HMGB4, H2BC1, FCMR, EXOSC6, KCNA3, FABP12, FATE1, MMP3, FAXC, CPLX4, RNF111, LCN9, ERICH4, BTN3A1, SERPINA10, MYH15, HLX, WDR93, PEX1, RSPH1, ITGAM, SMIM38, NPM2, IDI2, ZMYND12,
C1orf162, NTRK2, MYL3, MAGED4, TAF3, CRYBB2, MESP1, C5orf63, TUBA3D, PLA2G2A, TSPAN19, TRIM50, LRRC73, PTH2, RFC2, DENND2C, FBXO40, PIWIL3, CARNS1, PPM1E, DECR1, CXCL13, SLC25A31, SCFD2, PNLDC1,
SYT15, TM4SF19, HORMAD2, RSPH10B2, ARL11, C19orf67, KCNT1, TBC1D22B, CYP26C1, KCNJ4, GHRH, CDKN2B, AKAP17A, PCDHB8, CA1, SIAH1, GJA3, CLPP, FOXD3, RENBP, TP53BP2, FAM25G, C20orf204, TUBB1, RNASE11,
ANKRD6, OVOL1, HBA1, COMMD10, LOC124904542, BRD4, STRIP2, GPR171, PHACTR2, STRC, ITIH3, ENAM, RAP1B, MORC1, OR14A16, FMOD, TMEM233, GPR78, PATE2, WFDC8, DRC7, UPK3BL1, VCX, WFDC10A, TLR5,
IL12RB1, CALR3, CPED1, GATA4, POLR1F, TPH1, CTSE, VSTM5, ZNF492, TIGD6, NPAP1, MISP3, LAMA4, SLC6A1, KCNF1, VN1R1, ALDH3B2, SLC36A3, ROPN1L, NPC1L1, COL15A1, PTGS1, TRPM8, MROH5, INSL6,
ELFN2, SMIM22, REG1A, SCRG1, LOC107986837, HSD11B1, CHST5, SSTR1, ASB9, LRRC63, GBX2, TG, CCR6, DRC1, SPAM1, ZNF724, NFE2, TRPC7, YEATS2, DOK2, C17orf107
